Organism: Homo sapiens
Source: Harmonizome dataset CMAP Signatures of Differentially Expressed Genes for Small Molecules
Set type: small molecule perturbation
Association: gene-small molecule associations by differential expression of gene following small molecule perturbation
Measurement: gene expression by microarray

Increased expression (98):
ABCB8, ACBD4, ACOX2, ADAM3A, ATP9A, C1orf54, CACNG1, CAMSAP1, CCL13, CDHR2, CELA3A, CHRNE, CKMT2, CLPS, CYP1B1, DAB2, DDX51, DNAJB12, EPHB2, FAM184A, FRMD8, GAS7, GCNT1, GNG7, GNPTAB,
GPR21, GSDME, GYPB, HAP1, HIPK3, HLA-J, HOXA6, HSD11B2, IBSP, IDUA, IFI27, IFI6, IFITM1, IGHG1, INHBE, IRF2BP1, ITGB3, KCNMA1, KIF13A, KLF12, KLF13, KLHL24, KLRB1, LDB3, LILRA6,
LTBP4, MACROH2A2, MICAL1, MX2, MXD4, MYH7, MYO15A, MYRIP, NCOR2, NOS1AP, NOVA2, OAS3, ONECUT2, PCDHB8, PHEX, PHF1, PHLDB1, PTK6, RB1, RCBTB2, RFTN1, RPL5, RPL7, SCN3A, SDHD,
SFI1, SIPA1, SMARCD3, SNHG14, SNTA1, SPPL2B, SSBP1, STAB2, STK24, SUGP1, TBKBP1, TBX6, TESC, TEX15, TPMT, TRIM21, UCN, VPS37A, WLS, WNT16, WNT5A, ZNF419, ZNF518A

Decreased expression (98):
ABCA5 ABCC4 ADGRG2 AMH AMT AP1S1 ARHGDIB ATG16L1 BICRA BMERB1 CABYR CALCOCO1 CAPN5 CDK20 CGREF1 CIDEC CPPED1 CSF1R CYP2W1 DNM1 DNMT3A DSCAM DSPP FAM110B FAM131A
FAM30A FCHO1 FGF23 FGL1 GBP2 GRTP1 H4C6 HLA-DMA HOXA4 HOXD11 HPN IFT140 IL1RAPL2 INO80D IPPK IREB2 JMJD4 KANSL1L KIAA0319L KREMEN2 LHPP LIN7A LINC00115 LSM14B MAP9
MOCS3 NDE1 NDRG1 NXPH4 OXTR PARP16 PCDHA6 PLCB3 POLH POLR1G PPP1R3C PRRG4 PSTPIP2 RAB3IL1 REM1 ROM1 S100A4 SCN1B SEC61A2 SIRT6 SLC16A10 SOX12 SPRYD7 SREK1IP1 TAP1
TET3 TFAP4 TMA16 TMEM120B TMEM209 TMEM212 TRAPPC14 TRPV1 TUBA3C UNC119 USP27X USP5 VASH1 VASH2 VPS11 VWA1 WFDC2 YEATS2 ZBTB22 ZCWPW1 ZNF365 ZNF408 ZNF492

Set: epirizole-5995
